Set: MGS756 Murine age12wk left ventricle atorvastatin treated v WT GSE23101
Species: Mus musculus
Database: Enrichr library SysMyo Muscle Gene Sets
Study: GSE23101
Set type: genes differentially expressed in disease samples or models against controls
Resource: http://sys-myo.rhcloud.com/

Down-regulated or lower (228):
1600010M07Rik, 1700008H02Rik, 1700019M22Rik, 1700048O20Rik, 1700128F08Rik, 2310001H17Rik, 2610037D02Rik, 2610307P16Rik, 4921518K17Rik, 4930421C12Rik, 4930480K15Rik, 4930509J09Rik, 4930524B17Rik, 4930526L06Rik, 4930558J18Rik, 5330434G04Rik, 6030407O03Rik, 8430419K02Rik, 9330185C12Rik, Abca12, Abcd2, Ccr9, Ackr3, Acsm2, Actn4,
Adam34, Adamts18, Adgb, Adhfe1, Afg2a, Alpk2, Alx1, Anxa10, App, Astn1, Asxl3, AU018091, AW551984, B230303O12Rik, BB557941, Bmal1, Bmp2, Ccdc169, Ccdc68, Ccdc7b, Ccr1, Ccr3, Cd46, Cdh8, Chil4,
Chrdl1, Cilp, Cimip6, Clec2g, Clec4b1, Clec7a, Clxn, Clybl, Cnksr1, Cntn3, Comp, Cox7b2, Cryba1, Csmd3, Csn1s2b, Csn3, Cts7, Cylc2, Cyp2c29, Cyp4a14, Cyp7a1, Dach2, Dbh, Ddx28, Dhrs1,
Dmd, Dmrta1, Dph6, Dtnbp1, Dzank1, Elapor2, Epha3, Epha5, Epyc, Erbb4, Ereg, Exd2, Fam216b, Fat3, Fbxl4, Fgf12, Fmn2, Foxp2, Frk, Fut9, Gabra1, Gabra2, Gabra5, Galntl6, Gdap1,
Glycam1, Gm11627, GM26692, Gm37266, Gm38201, Gm8369, Gm94, Grik1, Grm7, H2bc21, H3c15, Hagh, Hbb-bh1, Hmox1, Hycc2, Ifi209, Ift25, Igkv4-57, Il12a, Il36b, Ildr2, Ints12, Itgbl1, Jakmip2, Jchain,
Kcnj13, Kera, Klhl14, Klra17, Klrd1, Krit1, Lcorl, Lonp2, Lpar4, Lrfn5, Lrrc4c, Lrrtm4, Macrod2, Mcemp1, Mdga2, Mdk, Meioc, Mmp2, Mmp8, Mrpl16, Ms4a4b, Mucl1, Mybl1, Mybpc1, Naaladl2,
Ncam2, Ncapg, Nfil3, Nlgn1, Nlrp9a, Nop58, Nox4, Nrk, Nrn1, Ntng1, Odad2, Odam, P3h2, Pappa, Parpbp, Pax9, Pign, Pkhd1l1, Plppr1, Plxna2, Prelp, Prl3b1, Prl7b1, Prl8a6, Prol1,
Prtg, Prune2, Psmg3, Ptchd4, Ptprd, Ptprz1, Pvt1, Ralyl, Robo1, Rwdd2a, S100a7l2, Scg5, Scn7a, Sdr39u1, Spic, Sfrp5, Slamf1, Slc18a1, Slc24a2, Slc30a4, Slc5a12, Slc7a12, Slco6d1, Smr2, Smr3a,
Snap25, Sntg1, Spanxn4, Sphkap, Spink1, Sult1d1, Sult2a8, Taf15, Tcf24, Tdo2, Tmem232, Tmem271rt, Tmprss11d, Tnfrsf8, Tspyl5, Ube3b, Ugp2, Ugt2b37, Unc5d, Vgll3, Vmn1r14, Vmn1r29, Vmn1r51, Vmn1r63, Ypel2,
Zfp101, Zfp458, Zfp994
